Organism: Homo sapiens
Source: Harmonizome dataset LINCS L1000 CMAP CRISPR Knockout Consensus Signatures
Set type: gene perturbation
Association: gene-gene associations by differential expression of gene A following perturbation of gene B
Measurement: gene expression by L1000 assay

Increased expression (250):
CDCA4, FABP7, BLTP2, SELENOP, MEF2C, IMPA2, XIC, CA2, PROM1, F2R, HOPX, FAM3C, SPINK2, IARS2, POSTN, S100A7, TCF4, FZD6, PAK1, SPRR1B, NRN1, B4GALT6, RBM3, FGFR3, PEG3,
UNG, HELLS, SRSF1, DPYD, DNTT, CD59, APLP2, ALDH1A2, CD200, TYRP1, KLF10, RAD23B, TSPAN7, POLE2, PLAGL1, KPNA2, CYP26B1, CLCA2, CRIP2, SPTSSA, SLC6A8, SPARC, MCM4, RAB25, BIRC5,
NFIB, ADAT1, KRT1, SPARCL1, TUBA1A, CPVL, SMC1A, FGL2, MELK, KIF11, PRMT1, LY6D, SUB1, SOSTDC1, ANP32E, AKAP7, OLFM1, HMMR, RMI1, ELP1, UBE2S, PRKDC, LMO2, CCNA2, CEP55,
CALML5, DIO2, PADI2, A2M, FCGRT, SORBS3, RFC2, RBBP8, SIRT3, SDC1, CCDC47, DICER1, SMC2, RFC3, DHFR, GLTP, ASPM, DLGAP5, UBXN7, CCNC, HSD17B2, TMEM106B, AMD1, KRT5, TNFSF10,
KRT6B, APPL1, FGF9, OAT, SELL, ME2, ALDH1A1, F13A1, BEX1, ACTA2, BUB1, TSPYL4, PCSK1N, UQCRC1, TMEM38B, EFHD1, CD34, OAZ2, KCTD12, PPP1CB, CCP110, RFWD3, ESD, DDR2, CDH3,
CYB561, NEK2, CCNF, NEK4, KRT14, FBXW2, PLIN3, RRM2, HMGB1, CXCL9, E2F8, FOXG1, MYBL1, RPS6KA1, GSTA1, TMEM45A, NFKBIE, MSL1, USP32P2, CSRP3, GINS1, ENPP2, DDHD2, CPOX, NCAPG2,
CDK2AP1, CYFIP1, FBXO5, CAMK2N1, TFDP1, SNX10, ASF1B, GINS2, EPAS1, PPP2R1B, GNAO1, CXCL12, SRP9, DNA2, TPX2, ARPC1A, LIG1, RASA4, CKAP2, CRYBG1, COL15A1, ANO1, CADPS2, PSRC1, MAD2L1,
GLB1L2, ELP5, REV3L, ASF1A, ACADM, PTHLH, LMNB2, MARCKS, HMGCS1, IQGAP2, PIP5K1B, CARHSP1, KRT6A, NT5DC2, ZFP36L2, U2AF1, SKAP2, RNF130, RDX, GGH, ACAT1, HPF1, SRI, ICMT, SIRPA,
CRYL1, TYMS, PLTP, CCNB1, MS4A6A, GPI, KIF15, GNG10, H1-10, DLK1, ST6GALNAC2, DPYSL2, ZNF750, F2RL1, MCM6, SUN1, SPINK5, ARMC1, LZTFL1, FOXM1, PDLIM2, TMX1, CD302, NES, SLC47A1,
LYPLA1, SIVA1, SCGB2A2, NDN, SHCBP1, DONSON, ARID4A, USP10, IPO5, CHEK1, PSMD10, RFC5, CDK1, SPA17, DCPH1, PLPBP, FLOT2, MYBPC1, FLI1, NCAPD2, PJA2, ITM2A, VCAN, ACAP2, FAM216A

Decreased expression (249):
DIPK1A, ASS1, IFI6, CFB, CXCL8, LCN2, BASP1, CYP4B1, MX1, DDIT3, MLPH, CCL20, COL16A1, S100P, ISG15, CHAC1, GPX2, ABHD4, GDF15, COL11A1, PLAAT3, ADIRF, ASNS, CEMIP, COL9A2,
YARS1, EGR1, SPOCK2, SLC75A1, MT1M, CTH, SLC7A11, PLAAT4, HMOX1, HERC6, TCN1, CHP1, H2BC5, GADD45A, IFI44L, VEGFA, FOSL2, ISG20, UBE2L6, LGR5, SPINK4, FTH1, GPRC5A, IRF9, TCIRG1,
PFKFB3, PPP1R15A, AMIGO2, TGFBI, CNTN1, IFI44, SFRP4, ATF3, MAF, LGALS3BP, FOXO1, TSPAN8, IL7R, SMYD3, RPS4Y1, SARS1, S100A11, NID2, ARHGEF2, UTP14A, PLA2G2A, NEFH, FRS2, NNMT, ROBO1,
GREM1, GSDMB, BAG3, YAP1, BTG1, H2AC6, PTGDS, IFI27, CD58, ARG2, RHOBTB3, ZNF395, HSPA1A, MSMB, PTPRCAP, IL1R1, AKR1C2, PMP22, CST1, DGKD, ACP3, ZIC1, HSPB8, MDM2, CXCL2,
CXCL1, MX2, PPP1R16B, LIMCH1, PPP3CA, PPP1R3C, TARP, KDM5D, SERPINB1, PPIB, NR4A2, TMPRSS2, SLC12A2, LUM, ALOX5, TIPARP, S100A6, PCK2, SUPV3L1, TPSAB1, NCDN, TAC1, SAT1, AOPEP, FNDC3B,
CSGALNACT1, SNAI2, ATP1A2, EGFL6, SCUBE2, KLRK1, FOSB, PIEZO2, AK1, IFI35, SEMA3C, CST7, MAP4K4, OLFM4, NEDD9, KRT18, IRF7, ITGAV, IL6, SMAD6, CBS, BST2, FADS3, STK10, NVL,
ODC1, ANOS1, LOXL2, AGTR1, RPS27L, IRS2, GARS1, ADI1, SLC2A1, TIMP4, INPP4B, AUTS2, SERPINB8, GATA6, CNPY3, PRSS8, PMAIP1, LMCD1, ALOX5AP, THAP11, ABCC4, KLRB1, GMPR, NEBL, FAM171A1,
EML3, SPINK1, CAST, PJA1, ATG101, MAD1L1, CSRP1, NXF3, XBP1, YPEL5, ARNT2, PTGES, DDX42, QSOX1, C3AR1, TCIM, GPR137B, REG1A, CDH17, RGCC, PGGHG, STXBP6, SV2C, STC2, CEACAM6,
AKR1C1, CXCL5, TWIST1, NBL1, CHMP4A, AZGP1, OPTN, AZU1, UBR4, TRAF5, BTN2A1, CDKN1A, SAMSN1, DPEP1, PARP8, OSBPL9, SCNN1A, P2RX5, NAV2, H2BC12, EVI2A, DCN, FBLN1, MYRF, USP3,
P3H2, CST4, MATN2, TSC22D3, COMP, MBL2, MMP19, PDZRN3, LCP1, GNG11, MVP, ZHX2, TARS1, DNAJB1, TRIB1, CRISPLD2, ATP9A, PLAT, SP100, IL11, RGS1, DYRK2, LRRN3, UCP2

Gene set: PARPBP
PARP1 binding protein.  (NCBI Entrez Gene Database, 55010)
Link: https://ncbi.nlm.nih.gov/gene/55010
